# GSE178255_2_v_7_tlr4_mouse

Organism: Mus musculus (genes given as human orthologs)
Source: Harmonizome dataset RummaGEO Gene Perturbation Signatures
Set type: gene perturbation
Association: gene-gene perturbation associations by differential expression of genes across RNA-seq samples from NCBI GEO
Measurement: gene expression by RNA-seq

wt tgf ãx9f strain c57bl/6 lung fibroblasts rmtgf beta1 wild type pulmonary vs tlr4 ko tgf ãx9f strain c57bl/6 lung fibroblasts rmtgf beta1 / pulmonary (RummaGEO, )

Increased expression (1389):
ITGAL, FLII, PGD, PCNA, GPR50, CDK19, APPL2, SLC15A3, MAF, MOCOS, AIF1, POLD1, LY86, LYST, COL4A6, WDFY4, ITPRIPL1, DHRS3, ST14, APOC2, STAT4, SH3TC1, HACD4, INSYN1, IL16,
GALNS, IL4R, TAL1, ADCY7, POLD3, PACC1, VSIR, SPTLC2, GBA1, ARHGAP4, TNIP2, GSAP, JMJD1C, PFKFB3, AMPD3, TMEM71, ACOT7, SH3RF1, CYB5B, TNNI2, PCYT2, LGR6, SNX16, ORM1, ENPP1,
POLB, MARCHF1, CRCT1, FTL, ADAMTSL1, UBE2F, SMPDL3A, TBC1D22A, KCNAB2, RAP2A, HMGCL, CIAO2A, NHSL3, ETS2, PTPRO, SIL1, WDFY2, HAND2, STXBP5, RNASEL, GPNMB, MDFIC, FUCA2, ADSS1, GGT5,
ATP6AP1, B3GNT7, CLEC12A, CD72, CA9, FGD4, ARHGEF6, SLC35G1, NIPAL3, TFEC, GNPDA1, ETV1, MARCKSL1, ZNF710, PLPP2, ITGA3, LRP5, FOLR1, OSTF1, CCR2, WDR62, PI16, SORCS2, CD86, HPSE,
VPS33A, NFATC2IP, DPEP3, PSMA1, CYP27A1, ATP2A3, SFXN5, TRIAP1, CD74, REPS2, GAPVD1, FAM111A, ATP7B, GLMP, EDIL3, CACNA1D, SHISA5, ARAP1, HRH1, RAPSN, FBXO7, NECAP2, SPMIP3, NRM, PSAP,
MAFB, PRKCB, RALGPS1, CDC42, SUSD1, OSER1, NRCAM, WT1, GNG2, B4GALT7, GNGT2, PIP4K2B, KCTD12, MCOLN2, HMX3, PTPN6, SMAGP, GLTP, P2RY13, RAB11FIP5, CAMK1D, NLRC5, TUFT1, RAP1GDS1, AGMO,
KCNN4, SLC38A12, CYBA, BMP2K, KMT5C, TLR8, CYTH1, CTTNBP2NL, CMTM7, MYL12B, FCER1G, LPXN, LONRF3, FRRS1, R3HDM1, LGALS3, SLC7A8, CLEC7A, ADAM17, NHERF1, P2RX4, CTSS, MVB12A, TKT, ARPC3,
BLTP2, DOK3, PPP4R1, RPS6KA3, TBXAS1, UBAP1, CD36, VILL, APOBEC1, MTHFS, FAM53B, TIGD2, LPCAT2, SIGLECL1, SNX3, RASAL3, NPY, SNX30, ABHD15, SLC26A11, SLC12A6, EBI3, RNF135, SH3BP2, ELMO1,
SAFB2, RPH3A, IGFBPL1, PTPN7, ABCC3, CAPZA2, GRM4, ATP6V0A1, NPC2, RNF141, PHKA2, HPGD, HHEX, DISC1, TMEM192, ARHGAP9, GSR, IMPA2, MEF2A, ICOSLG, ARRDC1, MCL1, SLC39A8, MAP3K1, CPD,
CREB5, PRDX1, HSD17B11, CLN5, TRAPPC14, CDT1, NAGPA, IDE, SLC7A3, HTR2B, NEURL1, LPIN2, KLHL6, CEP85, ERAP1, STX7, B2M, RAB5C, TECPR1, GGH, JADE2, SH2B3, MBD2, TREM1, COMMD8,
CD53, KIF13B, EHD4, RSBN1L, ARHGDIB, TMEM170B, SFMBT1, DENND1C, NSD2, PDZK1IP1, EPHA2, SLC16A10, CYP4V2, FMNL2, ARHGAP18, RRAGD, MEF2C, NHLRC3, SMPDL3B, TRAF3IP3, TNFSF13B, ABI3, RNF13, CRABP2, ZC3H12D,
NINJ1, CTSE, CYSTM1, ANKRD66, PON3, TNFRSF11A, PDK1, CORO1C, TMEM86A, CREG1, ADGB, TIFAB, SLAMF6, TRPV4, XDH, CD300LB, CDK18, NLRC3, SLC9A9, NTPCR, NCAM1, THEMIS2, RGS2, LAT2, GGA3,
RREB1, CGAS, RGS10, NPL, RAB20, GMIP, SYNGR1, PREX1, EN1, GTPBP2, TRH, DOCK4, OPHN1, RMI1, PPP2R5A, MYO5A, CYFIP2, SLC3A2, CYBB, MYO1G, EPB41, EPS15, UNC119, CD40, SHTN1,
RMC1, CD244, VRK3, BIN2, NUAK2, ADAP1, NCAPG2, GMNN, C6orf62, SMS, GAS2L3, NAA60, TMEM37, PLAAT3, NXPH4, SEMA4B, CTSB, CD68, NOD2, SLC25A13, MAP3K8, RETREG1, CLCN3, ATP1A3, GRK2,
PIK3R5, ARL4C, UBA7, SCARB2, HMOX2, PLEKHM2, LRRN4CL, SLCO2B1, ATP6V1B2, DGKD, SGSH, CFAP45, PIK3AP1, IL10RB, DAZAP2, GALNT6, BTK, SAXO6, MVB12B, DUSP6, TSPAN14, NLRP1, TMEM106A, BRMS1, WAS,
CORO2A, UMODL1, PGM2L1, RASSF4, DHCR7, SLC35F6, BTAF1, C5AR1, ATF3, LRP2, VAV2, PEDS1, MACIR, HLA-DQA1, ETV3, HAVCR2, TJP3, SLC17A9, GDF3, ARHGEF3, RGS14, INPP4B, CRIP1, NUP210, RASGRP4,
PLCL2, SBNO2, ABCB7, SLA, CCDC22, STK17B, UNC93B1, PLXDC1, RADX, RP2, ARL5C, SLC27A1, TACSTD2, GALNT9, DERA, SCAMP2, TGFBI, TALDO1, CST7, CREG2, CLN8, ITPR2, RASA4, ADRB2, SYNGR2,
HEXA, DPP7, ARPC1B, RAB8B, ANXA11, PPP1R3B, SKAP2, P2RX7, CYB5A, FGD2, LDLRAD4, GRAMD1B, ZFHX3, LRRFIP1, RUNX3, CYRIB, FUCA1, AK4, CLN6, SNX1, PITPNM1, TRPV2, SLC31A2, TIPE2, ZC3HAV1,
HTRA1, LRMDA, TMEM131L, NRROS, PLA1A, TEN1, PTK2B, BAZ1A, BST1, BMX, ALDOC, ALOX5AP, WDR91, ADAM8, PRKX, GOLM1, SLC29A3, XTBD1, PLET1, CRAT, ADAM33, IQSEC1, KCTD21, IFI27L2, CD4,
BROX, FRMD4B, ARHGAP30, METRNL, SLC11A1, MAG, CERS2, SIPA1, MFSD6, AHCYL2, CDS1, EXOC6, ITGA6, SDSL, C19orf38, CCL17, C3AR1, TMEM229B, SLC66A3, OSGIN1, PRKCH, UBASH3B, ALS2CL, CLN3, CYTIP,
RAB3IL1, GGTA1, TNFSF9, RHOG, FAP, ARHGAP15, DALRD3, RGS1, TBKBP1, TLR3, LGALS3BP, CSF3R, CEBPA, PFKP, PWWP2A, SLC39A4, MS4A14, MOB3C, MANBA, RAB7B, ADAM15, RASSF2, POU6F1, RCSD1, UBE2L3,
SLC7A7, STAT6, NES, TCN2, ZDHHC2, PTPRC, IRX1, PRDX5, ATP6V0C, GALK2, ARHGAP45, BLNK, CERK, PARVG, ACSBG1, RNPEP, ITM2B, PPP1R9B, SEMA6B, BST2, SEC14L1, QPRT, PDCD6IP, FLI1, NR2C2AP,
PIK3R6, TAPBP, MERTK, CTSD, PAG1, PPP6R1, BLVRB, PLEKHB2, TMEM267, PRKCD, GAK, RAB19, LRCH4, ATP8B4, PRR15, LAMP2, MGAT5, OGFRL1, TPP1, FCRL2, MFNG, SLC38A1, ACSL5, RELA, TAOK3,
LANCL3, KRT8, CEP250, MAP3K9, SCARF1, C3orf70, ATP6AP2, MSR1, SSH3, PAQR7, PAK1IP1, TPD52, RNF128, RIPOR1, PTAFR, PIWIL2, PPM1H, PLCB2, ITSN2, PARP4, C1QA, BMP1, GAPT, SMAP2, VPS39,
ZFYVE19, LY6G6C, CD83, ZRANB3, NQO2, RGS18, LPAR5, CSF1R, RGS19, TBC1D9, ATG7, GALNT12, PIK3CG, IRF8, ISYNA1, ARRB2, BNC1, KIAA0930, TAGAP, HDAC9, CTSH, TNFRSF1B, SLC68A1, RFWD3, MPG,
SEPHS2, CD37, MAN2B1, NECTIN4, IQGAP2, CCND1, BCL10, GALNT7, FMNL1, RCBTB2, IL2RG, LDLR, PTPN18, MMP9, PLCG2, ATXN2L, IRAG2, PSMB9, PCED1B, NFAM1, PF4, WASHC2C, FCGR1A, RNF130, ATXN3,
TSPOAP1, CTNS, PDE1C, ASS1, STK38, MSN, SEC11C, ABR, IFI30, CNDP2, LGMN, PCDHA6, SLC2A6, PLAGL2, DOCK11, ADM2, RAP2B, PPT1, BARX1, PPP1R21, CD84, CLEC4E, TNFSF18, GCNT1, LHFPL2,
MFSD1, HERC3, AMZ1, PRR13, SPTSSA, SIGLEC1, CASP9, NRAS, PDE8A, GATA4, SASH1, NEMP2, ULK3, MYO7A, QDPR, DNA2, GLA, BID, CMKLR1, NFKBIE, UBL3, DNPH1, HSD3B7, FAM20C, STMN3,
GHITM, TNF, RNF115, IL17RA, CASP8, VAC14, CD38, VPS13C, ADORA3, RBL1, DEF6, JAK3, RAB32, NCKAP1L, SLC12A7, CXCL16, CDK9, RTL9, TPCN2, PYGL, GRINA, SNAP29, FTH1, TWF2, CD180,
SYNJ1, FAM78B, KLF10, CCDC88B, EZR, TMC8, N4BP2L1, HLA-DMA, SHROOM2, ITGB2, PROZ, SCAMP5, GPS2, ARRB1, DTNBP1, NTF4, PRSS16, NRP2, UBE2Q1, TMEM273, RETREG3, CLEC5A, NCKIPSD, P2RY6, KCNK6,
NFKBID, NLRP3, RTN1, CELA1, TBX15, SGPL1, PILRA, CSTB, RALGAPA2, RAB31, VAMP8, STOM, GRIPAP1, VAV1, DTX4, MAT2A, DUSP3, NVL, ANXA7, AQP9, MAN1C1, SH2D3C, INPP5D, CTSC, PRUNE2,
TOR4A, GATM, ANKS1A, NME3, RAPGEF5, SPI1, NAMPT, PXN, TASL, CD22, DOP1B, SRGN, TNFAIP8, IGSF9, RIPK1, P2RY12, EBF4, GDF6, ARHGEF7, TM6SF1, KDM7A, PDXK, PLD4, F13A1, NKX6-1,
PIGZ, MAP4K1, DPEP2, STX3, GPCPD1, BLVRA, AOAH, RIDA, TRPM2, INPP5B, GDPD5, CALM1, GM2A, CLCN7, HOXD11, CENPS, NFYA, CORO7, PCCA, NLRC4, CYSLTR1, RAB29, POSTN, TOM1, STARD8,
ARHGAP27, ACP5, L1CAM, RASSF5, PSMB8, IKBKB, PIK3CB, EPSTI1, ZFAND6, HCLS1, KIF21B, SRPX, RPS6KA1, B3GNT3, DNMT3A, SH3BGRL3, AIFM2, TMEM221, TLR1, SPPL2A, ARHGAP19, MKI67, SLC43A2, STMP1, GMFG,
C19orf47, TTC7B, CIB1, NUPR1, ERO1B, CCDC125, RRAGC, NDST2, XYLT1, UNC13D, S100A1, ANXA4, PEA15, ATP8A1, RALYL, JUN, USF2, MFSD12, SLC35D2, LY9, MINDY1, TPBGL, TLK1, APOBR, LHPP,
HSDL1, CAPNS2, RIN2, HEXB, PABPC1, TCIRG1, SSH2, ITPK1, STXBP2, STEAP3, KRT18, NCF2, FOXG1, WNT10B, TREML2, TM4SF19, CLEC4D, IKZF1, ADAP2, TYROBP, USP25, C16orf54, GPR84, GNA15, SELENOP,
EIF2S3, TIFA, CSF2RB, PTGER3, CAPN1, STX2, ZMIZ2, GPR146, LRRC25, ARMC7, LPAR6, EMILIN2, NAPSA, CLTA, CAPG, CFP, GPR65, PLXNC1, RNF144B, CD9, VSTM2B, TFEB, KCNK13, AKR1A1, RAB3D,
IL21R, HPS3, HOXB9, MRGPRE, PADI2, RASGEF1B, ELF4, SFT2D2, SYP, RUFY3, HGSNAT, HPGDS, ZDHHC14, CYTH4, PNPLA7, CD52, TPM3, RNF180, MAN2C1, IRX2, B4GALT6, DCLRE1C, CRYBG1, AKIRIN1, ADGRE1,
NCOA3, FAM234B, STAP1, CD80, FABP5, SLC31A1, TBC1D31, CADM1, KDM2B, HLX, OLFM1, TEC, FLT1, WBP2, ATP13A2, BRD7, SAMD10, AGO4, CSK, TNFSF13, GUSB, SNAPC5, RAPGEF4, BCAR3, ARL6IP1,
BANK1, GPR35, SIRPA, SIRT7, TMEM254, C1orf54, CDKN2B, ARHGAP22, FERMT3, PNPLA2, PTPRE, MCEMP1, SLC16A6, GCLM, PID1, MINK1, KLC4, TSPAN32, FABP4, CD33, ARHGAP12, ARL11, PLEKHM1, ORAI1, ANKRD13D,
PSME1, RSRP1, BHLHE41, DENND2C, CYRIA, APLP2, POU2F2, ACOX3, NEURL1B, LYL1, PTPRJ, FES, RNASE6, MGAT4A, ASF1B, S100A10, NBEAL2, NOL4L, RAC2, STARD9, EBF2, SPP1, SOAT2, WASF2, PLOD1,
ITGAM, DNAJB13, GDF15, OSBPL3, LIMD2, DAB2, OSBPL8, COTL1, MINDY2, LAPTM5, LMO2, LTC4S, AP1B1, CRACR2B, ORMDL2, MAP4K2, SQOR, ARAP3, LCP1, MS4A7, HVCN1, SLC8B1, FAM78A, CTSZ, NAGLU,
BATF, SRPK1, ST18, GPSM3, DOCK8, STK10, CXorf38, CORO1A, TRIM14, FAM217B, OTUD7A, SLC25A45, TBC1D8, CD200R1, PGAM1, ITGAX, IGSF8, CRYAB, SLC38A9, CCDC69, TNFSF14, RAB35, CD48, PLEKHO1, PDLIM4,
AKNA, MTSS1, CNTRL, VWF, B3GNT8, MYADML2, SLAMF9, ERMP1, TLR9, COXFA4L3, RIN3, TREM2, SANBR, ATP6V1E1, RNPEPL1, DIAPH1, HOXC4, HNMT, LDLRAP1, LFNG, ABCG1, RENBP, ESYT1, WNT2B, CD28,
MADD, SEPTIN8, FAM222B, ZMYND15, PALD1, MYLIP, RXRA, E2F2, CARD19, HPRT1, LIPA, RAD50, MPP1, PCOLCE2, SEMA4A, MKRN1, KAT2B, APOE, F2RL2, HTATIP2, TPRA1, IQGAP1, FXYD2, MRC1, C1orf162,
ERP29, DGKZ, IL1B, TNFRSF13B, YWHAH, GSDMD, HCK, ABHD12, C1QB, RGL2, STK4, ENDOD1, FYB1, TLR2, PLK3, CORO6, TRIB3, LMTK1, VAV3, G6PD, KYNU, RBM47, EVI2A, MOSPD2, TNFRSF21,
LYN, TEP1, BIN3, WNT7A, MCTP1, COXFA4L2, GALC, PLEKHM3, PKN1, LCP2, SCLY, FGF21, COL4A5, FNBP1, ZFYVE26, ANXA3, AP1G2, PACSIN2, ANPEP, C5AR2, PRAM1, ITGA4, SESN1, HGD, SMOX,
PLA2G7, LDLRAD3, ACSL1, MAN2B2, MS4A4A, NCEH1, WIPF1, IL6R, MAN1A1, KIF19, MILR1, UAP1L1, MIP, BCL6, BCL3, C1QC, PKIB, TJP1, OSM, IFNGR2, CDCA7L, CARD9, CAMK1, CTBS, GPR183,
CCNY, EVI2B, EVL, PLEK, DNASE2, UCP2, NPC1, HK3, CIART, SNX8, ARHGEF1, MAP3K14, OR2K2, FXYD5, ABCD2, ABCA7, TMEM164, TLR7, NEURL3, SLC48A1, AP5B1, LRCH1, ABCA1, ATP6V0D2, CX3CR1,
MAP3K11, LMAN2L, SLC24A5, PLTP, CCR1, TAF15, ADAM10, SYMPK, PSD4, CYFIP1, PCTP, SLAMF8, MYO1F, EPB41L5, TENT5A, NAGA, CYP51A1, ABCA2, CDC25B, TICAM2, ATP6V1A, SDCBP, IKBKE, PPFIA4, MCM5,
PLEKHG3, DES, RINL, DOCK10, FASTKD3, NR1H3, RHBDD1, SNX2, MMP12, FBXO48, IGSF6, FAM234A, DENND4B, DOCK2, OR9A4, HACD2, TMEM86B, DMXL2, MSRB2, ARPC2, FZR1, ACTR2, PIK3CD, SNAP91, LOX,
CCDC81, NCF4, PAK1, ATP6V0B, SNX10, TMEM140, ITGA7, RHBDF2, ALDH3B1, NFATC2, RBM43, ACP2, ST8SIA4, DOK2, SIAE, GDA, SASH3, SLC40A1, CEP70, ELF2, FAT3, RHOH, IL10RA, SEMA4D, SLC37A2,
FKBP1B, STAB1, YPEL5, ATP6V1C1, AIM2, FYN, SYK, LAMP1, WDFY3, HMOX1, HLA-DOB, CEBPG, ARHGAP25, HFE, SNX5, ALOX5, ALDH2, CYSLTR2, CD93, CTSA, SH3BGRL2, PSEN2, SELPLG, STK31, GRB2,
ZNRF2, GPR137B, HLA-DMB, CHST3, BHLHE40, COL15A1, CD300A, FFAR4, PGAP6, TIMELESS, PLIN2, PBDC1, PLEKHF2, FNIP2, GRN, PSD3, CTSO, DHRS9, MROH1, DNASE1L1, CD300LF, ITPRID2, HOXC5, SUSD3, MBP,
COMMD10, GUCA1B, GALNT3, ABCD1, ATP6V1F, CDC42SE2, CORT, SLC12A5, SNX20, CD14, CNP, SYNPR, LST1, ATP6V0D1, SP100, SARS1, STK26, NCF1, GLB1, SLC29A1, CPSF1, TXNIP, OTULINL, RPS6KA5, SRGAP2,
CTSL, PLD1, FOLR2, MTUS1, FANCG, TMEM171, PSTPIP1, IRF5, PCSK1, SRRM2, ATAD2, DENND4C, PIP4K2C, LIG1

Decreased expression (988):
ATP6V0A2, TRIP6, SPATS2L, PEAR1, NTN3, COXFA4, ADRA1B, EHD2, PRRX1, BRSK1, H6PD, ANO1, GRIK1, PLEKHH2, EFCAB7, GSTCD, FRAS1, MC5R, BGN, PLXNA3, CCSER2, COPA, TMF1, RARRES1, SELENOT,
TBX5, HCFC1R1, TWSG1, HNRNPDL, TIMP2, STT3A, WDFY1, HSPA5, RGMA, TBX2, ARF4, CHD6, RASA3, RARG, ZFP57, P3H3, FBLN5, ABCA5, PPP1R14A, BTG3, THBS3, FKBP14, P4HA3, CPT1C, ZCCHC14,
MAGED1, MAGEE1, LPP, ARHGAP42, CASKIN2, PAFAH1B2, PRICKLE1, MIA3, ZNF25, LMAN1, RBFOX2, TTLL7, EPHX2, PTK2, KALRN, DAP3, MFAP4, TSHZ2, GRIA3, ADCY6, ZSWIM4, TGFBR3, CDC16, ZNF35, TMTC2,
THRA, KDM5B, CDK7, FRZB, NR2F1, CARM1, PCNX4, HGF, AKAP12, PHOSPHO1, LRRN2, SSR3, NUS1, MAGT1, ALPL, PGAP4, EPHA7, SMOC1, TTC39B, SNAI1, GAREM1, SIX5, ADAMTS4, FREM2, TMEM41A,
KRTCAP2, FKBP9, SRP68, GNL3L, VWA1, DCAF1, LHX6, CDH5, ISCA1, HEY1, PCDH7, TMEM123, LIG3, TP53INP1, ARL16, MRPS16, IKBIP, CCDC8, TVP23B, VEGFD, PRRC2B, IL36R, LIX1L, SLC12A4, MFAP2,
MARCHF3, DZIP3, KIF1B, CACNA2D1, SORBS3, LY75, ZNF354C, SVEP1, VDR, PTGR3, ZDBF2, ITGA1, RBAK, APBB1, MARCHF5, ZBTB38, ACTG2, PPP3R1, HIVEP1, PTN, FZD4, GLDN, HEXIM1, IP6K1, DTNB,
RRAS2, PALMD, WASF3, EXOC3L2, CXCL12, SMO, GALNT17, SLC30A5, ACAN, LRP3, PDE3A, SLC33A1, COX6B2, AFG2A, RCBTB1, PGM3, ACTR1A, FZD8, CACNA1G, EIF5A2, ZNF324, NTN1, SELENOF, TUSC3, RYK,
KCTD10, FGF10, BDKRB1, EFNA4, ERG, RAB30, S100G, ZNF221, ROBO1, SDC4, SYTL4, LGI2, ATRNL1, ADH7, PKIA, TULP3, NGLY1, BPNT2, KAZALD1, COPB1, CAD, NOL3, YIPF5, DIPK1B, SOX18,
CEND1, ARHGAP5, RBM10, ZFYVE16, ECRG4, SHISA2, HOXB7, CPZ, CDKN1B, USO1, TRIP4, SLC6A5, EMID1, ARHGAP24, SLC38A4, CTHRC1, CDC50A, SSC5D, GUCY1A1, GSTO1, ENPEP, TMEM106B, USP33, RBM18, SYDE1,
EPM2AIP1, LRP6, YES1, SEMA6A, FSTL1, SIK1, THBS1, UFM1, DENR, TMEM47, CBX6, ATRX, EFS, PCDHGC3, IL6ST, TRPC4AP, PDZRN3, TMED1, ZMYM3, SYNCRIP, ARHGEF10L, MCAM, MANF, TMEM263, SLC35A2,
MTHFD2L, MORC1, MANEA, CTDSP2, SSTR2, GATA2, ATE1, ZFHX4, CCDC85B, CRK, NPRL3, THBD, ARHGEF19, CHN1, LMO7, MTMR11, RUSC1, PMM1, ZNF644, ZNF532, DOK4, PAMR1, CRLF1, PRDM6, HSD11B1,
ANK3, ASPH, PCYT1B, CCN3, FABP7, BCL9L, TUBB3, FNDC10, FBXL7, CAND1, LIPH, MYH9, CEMIP2, ADAMTSL3, PLPP3, ABAT, SLC6A17, LZTR1, IFT80, SURF4, LPAR1, CSRP1, CCDC186, VGLL4, MACROH2A2,
DAAM1, ALG5, FMR1, TIA1, KLHL26, PREX2, ADGRL1, KCTD8, MMP17, DCLK1, IBTK, GALNT10, PAPPA2, IL1R1, TAPT1, RAMP3, IP6K2, VWDE, C11orf68, RIPK3, DPT, ST3GAL1, DNPEP, TBX4, MMP28,
RAB4A, CAVIN1, CTNNA2, GALNT16, MEX3A, MPZL1, PLEKHO2, TRIM2, NID2, IGFBP4, MLLT3, SPON2, MACO1, MMP23B, DLX2, PCDH9, DKK2, PKD1, CYP39A1, UBA5, ATP8B2, PRELP, CUL7, PLAG1, CCDC157,
SNX19, GNB4, MMD, MATR3, TMEM100, COL14A1, ZBTB33, DGAT2, CACNG7, CCK, OAT, CITED2, CYP26B1, DACT1, GOLT1B, POFUT2, OBSL1, TCF21, ONECUT2, LTBP1, MRAP, PRSS12, THBS2, CHST7, PEX11G,
PCDH17, ERBB2, CCBE1, KCNE4, FSD1, RNF144A, MORF4L2, MAML3, PDGFRB, NOD1, CNN1, GPM6B, PLCXD2, RASL11A, ACTN4, ADAMTS1, LOXL1, COL6A3, MIGA2, L3HYPDH, FRS2, LGALSL, ANAPC4, PCSK5, MFAP3L,
KCNJ8, PTPRM, EEIG2, XKR4, ENY2, G0S2, EML1, ARHGAP28, EFEMP2, ADAM11, GORAB, GPC2, RDX, TBC1D2B, ABHD8, IGDCC4, NDRG4, MAML1, GATA5, CAMK2A, MPRIP, CDH13, HSPB6, RAB6A, HSPG2,
COL19A1, VASH2, TTLL11, ACKR3, SORCS1, EGFL7, FBLN1, ZNF260, NFATC4, KLHL9, FAM117A, RAB23, VCP, FLNA, PTOV1, KIF3C, NPTN, SLC24A3, DDIT4L, NCKAP5, MFGE8, ACADSB, NT5E, LMTK3, ASB3,
ABHD14A, ZNF354A, MCTP2, SEC24D, CREB3L1, LAMC1, ANKRD50, RGS17, NUP62CL, TMEM59L, GCNT4, SFRP1, NID1, PARD6B, MAGED2, DMPK, TMEM185A, IRF2BPL, TSPAN11, LRRC75B, PAPOLG, EDA2R, SNN, CAP2, FOXC1,
DKK3, GREM2, ELOVL6, ACBD5, UACA, CATIP, NRN1, MRPS6, PDLIM2, ARHGAP29, KCNJ2, MEGF6, SEC13, FOXF1, NBEA, SLC14A1, SLC5A3, NNT, GLI3, URI1, MLEC, CHRDL2, ARHGEF17, FOCAD, NYNRIN,
SCUBE1, CNOT12, PAQR8, DNAJC25, ADCY5, SHC1, KLHL7, NR4A2, SLIT2, SEMA3F, TMEM8B, EMD, FRMD3, PDK3, TTC8, AKAP11, GRB10, KATNAL1, GALNT2, PTPN14, MAPK13, FGFR4, SEMA3D, SULT4A1, HSPH1,
ADAMTS7, EVA1B, SDK2, YEATS2, THAP2, NRGN, ZKSCAN1, ITGBL1, KLHL23, IGFBP5, CALHM5, MAP1A, SUPT6H, ANGPT2, ERI3, ADAMTS6, CLASP1, RAB3A, PLCD1, CDKN1A, CTTN, CDO1, ADGRE5, ZNF366, SALL2,
MEIS1, PLA2G4A, PLEKHA5, NXPE3, MXD1, ANGPTL2, POMGNT1, DTNA, FOSL2, GPC3, GCC1, TSPAN12, TMEM181, SCP2, C1QTNF5, CLPP, PFKFB2, TXNDC5, IRS2, FRMD5, PEG10, EVC2, HMCN1, NCOA4, GRIK5,
PRKCA, SLC8A3, CFAP97, ROR2, RCN3, ASB1, CALU, SAMD14, BCHE, GNAI1, SERPING1, FAM149A, THAP12, TAGLN2, MSTN, ROBO2, PTGS1, STK40, NXPH3, THTPA, NELL2, WDR70, MYO10, HSPB8, ARMH4,
NRBP1, SEC22B, LXN, NET1, ITPRIP, ADAMTS9, SLC36A2, RHOBTB3, TMEM176A, CRISPLD2, RAB39B, B4GALT2, FAT4, CAPN6, MDK, FOXL1, CPLX2, ASPHD2, ZNF12, ZC3H14, CYP7B1, PLCD3, EFNA1, HDAC3, SLC2A10,
ITGA8, ADGRG1, YTHDF1, EMP2, TCTN2, AASS, PDE4B, RBFOX1, HDX, AEBP1, ZNF507, BRAF, CEP104, BHLHE22, MAT2B, ABCC9, SPCS2, GRIN3A, SERP1, TRAM1L1, SMC3, NDN, RAB33B, OSBPL5, PCSK9,
EIF4B, PJA2, EFNB2, MOB4, MMP8, BMPER, TTC19, PIK3IP1, AGGF1, B3GNT9, SSR1, ACTN3, FMOD, MXD4, KLHDC2, TACC1, MON2, DSEL, CKAP4, CFAP74, SH3D19, TRIM28, SH3BGRL, TSHZ1, TSPAN5,
BACE1, FOXO4, RELL1, ASTN2, SYT13, TIAM1, TSPYL1, KIRREL3, CIB2, BCL11A, ST6GALNAC3, RBPMS, MAST4, NCKAP1, ZCCHC12, ENO3, EGFLAM, NNAT, SIRAL2, ZNF358, GYPC, ABI3BP, SLCO3A1, COPG1, PTK7,
MAGOHB, MEGF8, RINT1, RPS27A, PTPRK, PIK3R1, LRRC32, CLDND1, CD55, MGP, CCDC127, AFAP1L2, FOXS1, PTGES, YAP1, EXTL2, DDX50, TNS3, RECK, TDRD3, HSPA13, EPHA3, ZMPSTE24, NEDD9, DOCK6,
RFFL, HTR2A, PXYLP1, PDE1A, ARHGAP35, MAGEH1, PCOLCE, PBRM1, PLA2R1, EPHA4, BAALC, GJD3, PDE4D, LIMCH1, C11orf24, PATJ, MYBL1, KIRREL1, ALG2, VKORC1, PDE10A, PRPF6, FKBP7, SMAD5, FAM8A1,
DNAJB2, HOXB6, UBE2J1, NSG1, SLC39A7, RNF215, LTBP4, NPY1R, CACNA1C, PDCD4, TRO, GLI2, F2R, PDLIM3, FBN2, UGGT2, GNA11, ALDH4A1, LMNA, PPIL4, NPNT, OSBP, SH3BP5, ADAM23, DSPP,
CD109, PBX1, LTBP3, ZNF436, TMOD2, PRPF8, CHPT1, NUDT3, BZW2, ZNF365, EMCN, PHETA2, B3GALT1, SMAD4, RTL6, MARCO, TXNDC11, NUDT22, SEC62, ELP3, IFT56, FZD1, TMSB10, GHRL, NBAS,
SOBP, NPR3, NPTXR, HDAC6, ADCY2, SLC25A15, SEMA3C, BCL9, SNTB1, FAM135A, SEC61A1, TMEM39A, CXCL14, FST, BICC1, ARRDC3, PRRX2, HM13, MXRA8, GFPT1, BCKDK, SLC18B1, TOM1L2, ACE, SEPTIN4,
PI4K2B, SND1, PLVAP, LYSMD3, MEOX2, DPEP1, FGF7, CSNK1A1, SLC2A13, LRRC4C, KSR1, RBM15B, TRIP11, HDGFL2, APLN, FBN1, HSPB7, OSBPL6, GPX3, SELENOS, AMFR, NR2F2, PDGFRA, IGSF10, SNAI2,
NFIB, GPRASP3, BDNF, MYLK, IGFBP2, PLXDC2, LUZP2, LAMA5, ARMCX4, CD164, SRP19, CCT3, VCAN, ZNF251, NEDD4, POU3F3, PRICKLE2, SEC23IP, KLK8, LAP3, MECOM, MYH11, FAM13C, GDF10, MMP16,
PHLDA1, LIFR, PPP2R5E, TMEM176B, CNKSR3, CLIP2, MYCBP2, ERLN, IMPACT, GOLM2, PCDHGA11, DDOST, COL6A1, DGKG, CDKN2AIP, MYOT, TNFSF11, NETO2, EXT2, SOD3, SMCO4, PPP1CB, DNMBP, ARHGEF12, GGT7,
TSPAN7, KLF9, ABCB9, CTXN1, SAR1A, ADAMTS2, SDK1, PTX3, KIFC3, MRGPRF, B3GALNT2, CLMP, BMERB1, BMP4, PLS3, PODN, HYOU1, COL6A2, PRKAR1B, WWTR1, ADGRA3, PAK3, TCF3, EID1, GREM1,
EDNRA, EFEMP1, SLC41A1, FOXP1, ITGB8, ARMCX2, HIF1A, SMOC2, SEC23A, CALD1, FBLN7, WFS1, KCND1, MTMR4, MCC, ZFTA, SLC10A6, FAXC, GXYLT2, KDELR2, EVC, DLG5, GSTT1, DLG3, CDK12,
THY1, CD151, ARL1, EFR3A, PFN2, ILF2, PPM1L, STX5, MATN2, ASB7, CHUK, UNC5C, JAK2, SLC4A3, USP20, AHRR, FXYD6, SRPRA, TSLIG3A, SLC12A2, LDHB, OXR1, RGS5, SARDH, CPNE1,
LIMS1, PRAF2, GPR149, NFKBIA, USP40, ID4, TIE1, COL5A1, SEC23B, PCDH18, FNTB, ABL1, PROS1

Study: GSE178255
Link: https://rummageo.com/term-search?q=GSE178255
